# MAPK1IP1L

Organism: Homo sapiens
Source: CM4AI KOLF21J CRISPRi Gene Perturbation Atlas, Harmonizome

Up-regulated genes (268):
GABRA1, SPMAP2L, SLC38A2, SCRG1, FAM153A, ZNF556, THAP10, USH1G, ACRBP, IRF8, RBP4, ITGB1BP2, EDDM3A, FAM216B, WDR87, HPD, PCDHA13, GLYATL1B, RTN4RL1, GGN, IL4I1, OR5P3, PSMD10, SLC31A2, EFCAB12,
NCR3, SYNPO, FAM167A, SLC17A8, PMP2, DPRX, BTG4, ESRP1, APLN, RAB18, CDR2, LYPD5, ABCA5, MEIKIN, SPDYC, FGF5, ITGB3, IDI2, DSC2, OR2A7, STKLD1, OR10G4, CPNE4, SHC4, TUBGCP4,
ITGAM, GNRH1, ISLR, ODAD4, TAPT1, HSD17B13, HCLS1, SLC37A2, H3C1, GADL1, TGM6, LMNTD1, KIF4B, ACSS1, PLCD4, HBS1L, KCNK6, GLIPR1L2, EMC7, CXorf58, H4C13, KCNA6, GALR2, MDFIC2, GSTT2B,
PRSS53, KLHDC10, TOMM20L, CLIP4, GJB3, DYDC1, ZBTB33, SLC6A1, VSIR, MLN, ATOH1, TMEM86A, BARHL1, OPALIN, CLCN1, B4GALNT1, NIM1K, REELD1, AFM, NPBWR1, PCGF3, TMEM79, CCER2, ARHGEF15, STAG1,
NOTCH2NLB, DIAPH3, CFHR3, GOLGA8T, CEP295NL, CYSLTR1, GATA3, CYP3A43, TCEAL2, ASIC4, MIP, C10orf90, RGS8, CLIP3, PNLDC1, TFB1M, YME1L1, GREM1, CCL18, PLA2G5, GRAP, H3C2, SLC9A8, KLHDC7A, SIGLEC9,
SKOR1, TCAP, YY2, SPINK6, TBX22, MUC1, CLPSL1, LILRB3, PDF, ZNF766, SRGN, SLC8A1, ADRA1B, TMIGD2, ISM1, CFAP97D2, TRPV6, CD79A, MDGA1, TGM1, C1orf87, SULT1A3, C8orf48, PARVG, OCSTAMP,
RDH16, FSCN3, CHRNB2, ABCG4, GJA9, ATP6V0D2, ADCY4, SHBG, SMIM45, CASP4, CAMK2B, MS4A12, CYP4A11, SLC12A1, FGF18, OR11G2, TMEM213, BLOC1S4, OIT3, RAET1G, LPAR5, ESR1, STRC, ZFP42, HOOK2,
WDR46, MPP1, MUC16, TMEM184A, SYCP1, CLEC20A, NYX, ARHGAP36, BMP3, PAX8, FBXO4, OR12D3, GPR83, TMEM190, PSORS1C2, AKAP14, EXTL1, ACP4, SEC24C, SPINK14, SIGLEC15, MAP3K11, KCNA1, C1orf74, WDR89,
ZNF467, PLA2G2C, RELL1, TAFA3, CLEC4G, SUMO4, MTG2, TRPM2, YOD1, B3GALNT2, CALHM1, TREM2, ASCL2, RUNDC3B, NPSR1, CYSRT1, KIF19, SLC7A9, MYO7B, ROM1, VIL1, GALNTL6, PCDHB6, DMAC2, CCDC59,
REP15, BTBD19, SPOCK3, TDRP, C6orf163, SLC7A4, STRADA, NDE1, GLYATL3, PLET1, SELENON, SFRP5, LRRC26, FCER2, TBPL2, OTOA, ZNF285, TMC8, TBC1D26, FIBIN, SLC5A8, LDHC, DGKH, B4GALNT2, CMTM5,
ENPP6, THSD1, CD200R1L, KIAA1191, TCP11, CTAGE9, LST1, SIRPB1, SLC37A4, TMEM191C, FAIM2, ZNF436, MUCL3, ASB18, ERMN, HUS1B, NPNT, REC114
